CPC017 MCF7 24H-pkc-412-10.0
Homo sapiens, Enrichr library LINCS L1000 Chem Pert

Set type: genes differentially expressed after treatment with a drug or compound
Resource: https://clue.io/

Up-regulated or higher (78):
AAK1, ABI2, ACOT9, ADAMTS8, ADH5, AKT1, AMDHD2, AOX1, APEH, APOE, APPBP2, ARHGAP33, ASAP2, ASRGL1, ATF4, ATP2B1, B9D2, BHLHE40, BLCAP, BMAL1, BTF3P11, CACNG5, CAPN10, CARMIL1, CCDC144A,
CCL17, CDC14A, CEP68, CEP72, CLCN7, CLU, CYP2E1, DDX31, DKFZP434A062, DOCK6, DYRK2, EFHD1, EI24, ENSA, GCLC, HBB, HSPA1L, HUNK, HUS1, IGKC, IL22RA1, INVS, IPO7, KCNK5, KRIT1,
L1CAM, LHCGR, LILRB3, MIA2, MISP, MMP1, NOTCH2, NVL, ODR4, PLS1, PNP, PPP3R1, PRAF2, PROS1, RAB21, RAD50, RNF34, RPAIN, SYNRG, TAF1A, TALDO1, TANC2, TBC1D1, TCF12, TRIM13,
UGT8, ZWINT, ZXDB

Down-regulated or lower (51):
DAXX, DR1, COL4A6, ELMO1, ADAMTS7, EIF4EBP1, TFDP1, CALU, TIMM17B, DUSP3, APBB2, BABAM2, HLA-DMA, GYPA, ANXA5, ARL1, FAM149A, OXCT1, EID1, MLLT11, PAK4, ARMC9, KCNK15, MYL9, KIFBP,
SNHG20, ALOX12, GPATCH3, STAT5B, BSPRY, DEGS1, GNAS, ASB1, COL5A1, GUCY1A2, CHRNA4, FRAT2, ICAM3, CES3, PTPRC, SPAG7, GFI1B, ATP5MJ, CD47, PSME2, CD80, FXYD3, ARHGDIB, LRRC15, PRR5,
ALG8
